Gene list: Impairs Cognitive Flexibility Frontal GSE137497 1
Species: Mus musculus
Database: Enrichr library RNAseq Automatic GEO Signatures Mouse
Study: GSE137497
Set type: genes differentially expressed between conditions of a GEO RNA-seq study

Up-regulated or higher (249):
2310022A10Rik, 4833439L19Rik, Abhd12, Acta1, Actb, Adarb1, Ado, Afap1l1, Agap1, AI429214, Anapc11, Ank1, Ankrd29, Apool, Arf5, Arhgef37, Arl16, Arpc4, Arpp19, Arxes1, Atp5mj, Aurkaip1, Banf1, Bbln, Bend6,
Bloc1s2, Borcs5, Cacng2, Cartpt, CCL21C, Ccni, Cdk16, Cdk19, Cdr2, Cep19, Chchd10, Chchd2, Chn1, Chrm3, Ckap4, Cmtm5, Cnep1r1, Coa5, Cox6a1, Cox7c-ps1, Cplx1, Cplx2, CR974586.2, Crhbp, Cript,
Csnk2b, Csrp1, Ctsb, Dad1, Ddit4l, Desi1, Dexi, Dipk1b, Dkkl1, Dnajb9, Dnlz, Dynlrb1, Efcab14, Efr3a, Ehd2, Entpd2, Hlf, Epdr1, Ephx4, Eral1, Erv3, Exoc3l, Fcer1g, Fgf1, Flywch2,
Fundc2, Gabarap, Gatad1, Get3, Ggh, Ggps1, Git1, Gm13123, Gm13316, Gm13339, Gm15427, Gm16523, Gm21093, Gm6206, Gm8355, Golga7b, Got2, Gp1bb, Gpr150, Gpx1, H2bc4, H2bc6, Hapln4, Hmga1, Hsd17b12,
Hsf4, Icam1, Id2, Ifrd1, Il12a, Immp2l, Inf2, Ints14, Iqsec1, Isca1, Itgbl1, Jdp2, Kcnip3, Kcnj11, Kcnk1, Kctd17, Kif5a, Kif5b, Klf14, Lap3, Lst1, Lypla1, Maf1, Map6d1, Mapk6,
Marchf2, Mcm9, Mdfic2, Mettl1, Mindy4b-ps, Mpl, Mrpl12, Mrpl28, Msra, mt-Co2, mt-Co3, mt-Nd3, Nacc2, Napa, Ndufs4, Ndufs7, Neto2, Nfic, Nicol1, Nlrp2, Nox1, Npy, Nr1h2, Nrros, Ntan1,
Ntn5, Nup37, Nutf2-ps1, Pacs2, Panx2, Pde7b, Phlpp1, Phospho1, Plekho1, Pnoc, Ppdpf, Ppp1r16b, Ppp1r1b, Ppp2cb, Ppp6c, Psmb10, Psmb2, Pum2, Purb, Pvalb, R3hdm4, Rab4b, Rapgef4, Rasd2, Rcan2,
Resp18, Rgma, Rgs10, Rgs20, Rhoa, Rhog, Rnf4, Rpl24, Rpl28-ps1, Rpl29, Rpl37a, Rpl38, Rps12-ps3, Rps26, Rpsa, Rspo1, Rtl8a, S100a16, S100b, Scn1b, Scrg1, Scrt1, Serpine2, Aig1, Sgta,
Siae, Slc16a10, Slc25a18, Slc35a4, Slc44a1, Smim20, Snap25, Snx3, Spr, Sptb, Ssr2, Sst, St3gal2, St3gal3, Stac2, Sult4a1, Syndig1, Syt3, Tesk2, Tmem254, Tmem41a, Tmem98, Tomm5, Tpd52, Trp53inp2,
Tspan5, Tstd3, Ttll11, Uba1y, Ubac2, Ubald1, Ubash3b, Ube2g1, Ube2l3, Ube2m, Ubl7, Ung, Vmp1, Vsig2, Yaf2, Yif1b, Zbtb47, Zbtb7b, Zcchc24, Zfp385b, Zfp54, Zfp617, Zfp708, Zfp91

Down-regulated or lower (250):
Gm20431, Edc3, Slc4a3, Cd46, Klhl35, Arhgef5, Celf3, Ahi1, Gm21811, Zic4, Slc6a7, Tspyl2, Fam184a, Ccdc30, Zranb2, Tro, Luc7l3, Rbbp7, Zc3h13, Dcdc2c, Potefam3b, Pnma8b, Tll2, BC002163, Gm14137,
Mier1, Hnrnpu, Wdr6, Pxdn, Ccdc7b, Prkg1, Dcaf12l1, Gm14391, Col16a1, Golgb1, Crym, Gm6483, Lrguk, Morf4l2, Gm12693, Rnf20, Fras1, Tenm1, Plagl1, Hnrnpa2b1, Pdcd7, Mettl14, Setdb1, Spaca6, Ncam2,
Naa10, Camk1, Polr1d, Itsn2, Otof, Armcx4, Sap30, Mrpl43, Tmco5a, Igsf3, Gm21742, Mybl2, Gm12435, Grm7, Rasal1, Dysf, Safb, Jun, Robo1, Gm10177, Topors, Adnp, Cfap44, Hook1, Ift54,
Gm13889, AW551984, Srsf5, Cngb1, Dcaf7, Acsbg2, Nup205, Rrad, Grk4, Anapc1, Gprasp1, Rfx3, Rictor, Ap1g2, Abhd18, Ryr3, Otulinl, Ift140, Ssrp1, Tceal5, Vill, Lamb1, Pdgfb, Tmem254, Tnfaip3,
Cwf19l2, Slc24a4, Ift122, Nek1, Pde4d, Zbtb32, Pnn, Cnnm4, Etv3, Dnah7b, B230307C23Rik, Grhl1, Scn7a, Eif3a, Cpne7, Adgb, Rrs1, Psip1, Pkd1l3, Ryr1, Inpp5e, Cntd1, Lrriq1, Ppp4r1l-ps, Cebpb,
Zfp1006, Paf1, Zfp605, Epha6, Adamts10, Pard6b, Bex2, Cntnap4, Ctsk, Ash2l, Csmd3, Gm43442, Asl, Sema3d, Dnaaf10, Gm10053, Ptges3l, Megf8, Col12a1, Mapk1ip1l, Fndc8, Il16, Prr36, Abca8b, Rcor3,
Gm2539, Sp3, Igf2r, Supt6, Tubb5, GM21962, Serpinb6a, Adam18, BC005561, Drc4, Itga4, Gm20532, Dpysl3, Dnajc7, Cars2, Tceal3, Gm28661, Malt1, Plppr3, Usp11, Adarb2, Ddx21, Metap1d, Hap1, Gria2,
Sh3pxd2b, Taf1, Rbm4, Lrp1b, Impg2, Chl1, Actl6b, Slc7a6, Slit1, Polr2a, Catsperg1, Prr7, Sox11, GM17615, Ddx10, Gm6863, Phf13, Pla2g12a, Pcdhb22, Ppp1r3e, Cttn, Npas4, Lrrc42, Serpinc1, Ints6,
Ankrd53, Plxna3, Zfp940, Hycc1, Lrch2, Eif2s3y, Erich3, Uox, Ap3b2, Zfp286, Cbfb, Obsl1, Msh6, Zfp28, Ik, Gmcl1, Morc2a, Elac1, Marcksl1, Shc2, Kri1, BC051142, G2e3, Lrp13, Zmym3,
Fam184b, Gm20715, Snca, Rmc1, Gm10052, Ice2, Fam13b, Cntn5, Grm5, Mmp16, Ddx5, Gm3636, Drc7, Hnrnpr, Gm6939, Zkscan16, Taf1b, Ccnl1, Akip1, Prpf4b, Gprasp2, Arid4a, Afdn, Smarca1, Herc6
